foliosidine-4761
Homo sapiens, Harmonizome dataset CMAP Signatures of Differentially Expressed Genes for Small Molecules

Set type: small molecule perturbation
Association: gene-small molecule associations by differential expression of gene following small molecule perturbation
Measurement: gene expression by microarray

Increased expression (99):
- ABCC3 (ATP binding cassette subfamily C member 3)
- ADAM22 (ADAM metallopeptidase domain 22)
- ADRA2B (adrenoceptor alpha 2B)
- APBA1 (amyloid beta precursor protein binding family A member 1)
- ARID5A (AT-rich interaction domain 5A)
- BUB1 (BUB1 mitotic checkpoint serine/threonine kinase)
- CAPN10 (calpain 10)
- CD1A (CD1a molecule)
- CD52 (CD52 molecule)
- CD6 (CD6 molecule)
- CDO1 (cysteine dioxygenase type 1)
- CFAP68 (cilia and flagella associated protein 68)
- CKMT2 (creatine kinase, mitochondrial 2)
- CNMD (chondromodulin)
- COL19A1 (collagen type XIX alpha 1 chain)
- CPQ (carboxypeptidase Q)
- CRYGC (crystallin gamma C)
- CTNS (cystinosin, lysosomal cystine transporter)
- CYP2A6 (cytochrome P450 family 2 subfamily A member 6)
- CYTH1 (cytohesin 1)
- DAPK1 (death associated protein kinase 1)
- DNAJC4 (DnaJ heat shock protein family (Hsp40) member C4)
- DSC1 (desmocollin 1)
- DSC3 (desmocollin 3)
- EN1 (engrailed homeobox 1)
- ERC2-IT1 (ERC2 intronic transcript 1)
- ESR1 (estrogen receptor 1)
- EXOSC2 (exosome component 2)
- FGD1 (FYVE, RhoGEF and PH domain containing 1)
- GAP43 (growth associated protein 43)
- GLP1R (glucagon like peptide 1 receptor)
- GSK3A (glycogen synthase kinase 3 alpha)
- HECW1 (HECT, C2 and WW domain containing E3 ubiquitin protein ligase 1)
- HFE (homeostatic iron regulator)
- HPGD (15-hydroxyprostaglandin dehydrogenase)
- HPX (hemopexin)
- HS3ST3A1 (heparan sulfate-glucosamine 3-sulfotransferase 3A1)
- ICAM1 (intercellular adhesion molecule 1)
- ICOSLG (inducible T cell costimulator ligand)
- IL1RN (interleukin 1 receptor antagonist)
- IL5RA (interleukin 5 receptor subunit alpha)
- INE1 (inactivation escape 1)
- KANSL1L (KAT8 regulatory NSL complex subunit 1 like)
- KCNH2 (potassium voltage-gated channel subfamily H member 2)
- KDM5B (lysine demethylase 5B)
- KLF12 (KLF transcription factor 12)
- KRAS (KRas proto-oncogene, GTPase)
- KRT31 (keratin 31)
- LEFTY1 (left-right determination factor 1)
- LLGL1 (LLGL scribble cell polarity complex component 1)
- LMTK1 (lemur tail kinase 1)
- MAN1A2 (mannosidase alpha class 1A member 2)
- MAPK8IP3 (mitogen-activated protein kinase 8 interacting protein 3)
- MCPH1 (microcephalin 1)
- MEGF6 (multiple EGF like domains 6)
- MINK1 (misshapen like kinase 1)
- MVB12B (multivesicular body subunit 12B)
- MYH14 (myosin heavy chain 14)
- MYL4 (myosin light chain 4)
- NUDT7 (nudix hydrolase 7)
- OR1D2 (olfactory receptor family 1 subfamily D member 2)
- OR2J2 (olfactory receptor family 2 subfamily J member 2)
- PAWR (pro-apoptotic WT1 regulator)
- PBX2 (PBX homeobox 2)
- PFKFB2 (6-phosphofructo-2-kinase/fructose-2,6-biphosphatase 2)
- PHF8 (PHD finger protein 8)
- PIDD1 (p53-induced death domain protein 1)
- PIGC (phosphatidylinositol glycan anchor biosynthesis class C)
- PLEKHH3 (pleckstrin homology, MyTH4 and FERM domain containing H3)
- PLPPR1 (phospholipid phosphatase related 1)
- PLXNA2 (plexin A2)
- POM121L2 (POM121 transmembrane nucleoporin like 2)
- POU6F2 (POU class 6 homeobox 2)
- PRAMEF11 (PRAME family member 11)
- PTGDS (prostaglandin D2 synthase)
- PTPN1 (protein tyrosine phosphatase non-receptor type 1)
- RALGAPA1 (Ral GTPase activating protein catalytic subunit alpha 1)
- RETN (resistin)
- RHBG (Rh family B glycoprotein)
- RNF126P1 (ring finger protein 126 pseudogene 1)
- RSU1 (Ras suppressor protein 1)
- SLAMF7 (SLAM family member 7)
- SLC2A9 (solute carrier family 2 member 9)
- SLC6A6 (solute carrier family 6 member 6)
- SLC7A8 (solute carrier family 7 member 8)
- SPOCK2 (SPARC (osteonectin), cwcv and kazal like domains proteoglycan 2)
- SPON2 (spondin 2)
- SULT4A1 (sulfotransferase family 4A member 1)
- TBX5 (T-box transcription factor 5)
- TESC (tescalcin)
- THOC5 (THO complex subunit 5)
- TNFRSF25 (TNF receptor superfamily member 25)
- TRIM10 (tripartite motif containing 10)
- TSC22D4 (TSC22 domain family member 4)
- USP2 (ubiquitin specific peptidase 2)
- VWA5A (von Willebrand factor A domain containing 5A)
- WIPI2 (WD repeat domain, phosphoinositide interacting 2)
- ZNF224 (zinc finger protein 224)
- ZNF415 (zinc finger protein 415)

Decreased expression (98):
- AFAP1 (actin filament associated protein 1)
- ALOX15 (arachidonate 15-lipoxygenase)
- ANKEF1 (ankyrin repeat and EF-hand domain containing 1)
- ARC (activity regulated cytoskeleton associated protein)
- ASB9 (ankyrin repeat and SOCS box containing 9)
- C1orf159 (chromosome 1 open reading frame 159)
- CACNA1H (calcium voltage-gated channel subunit alpha1 H)
- CBX4 (chromobox 4)
- CCDC85C (coiled-coil domain containing 85C)
- CD82 (CD82 molecule)
- CDK3 (cyclin dependent kinase 3)
- CEBPA (CCAAT enhancer binding protein alpha)
- CENPO (centromere protein O)
- CES3 (carboxylesterase 3)
- CFAP69 (cilia and flagella associated protein 69)
- CLCN6 (Cl-/H+ antiporter 6)
- CLEC7A (C-type lectin domain containing 7A)
- CST6 (cystatin E/M)
- CYP26B1 (cytochrome P450 family 26 subfamily B member 1)
- CYP2R1 (cytochrome P450 family 2 subfamily R member 1)
- DPY19L1P1 (DPY19L1 pseudogene 1)
- DYM (dymeclin)
- DYRK3 (dual specificity tyrosine phosphorylation regulated kinase 3)
- ELSPBP1 (epididymal sperm binding protein 1)
- EPPK1 (epiplakin 1)
- ERN2 (endoplasmic reticulum to nucleus signaling 2)
- FFAR2 (free fatty acid receptor 2)
- FLRT3 (fibronectin leucine rich transmembrane protein 3)
- GLRA1 (glycine receptor alpha 1)
- GNA14 (G protein subunit alpha 14)
- GPR27 (G protein-coupled receptor 27)
- H1-3 (H1.3 linker histone, cluster member)
- H2AC14 (H2A clustered histone 14)
- H2AC15 (H2A clustered histone 15)
- HAMP (hepcidin antimicrobial peptide)
- HERC5 (HECT and RLD domain containing E3 ubiquitin protein ligase 5)
- IDI2-AS1 (IDI2 antisense RNA 1)
- IQSEC2 (IQ motif and Sec7 domain ArfGEF 2)
- KCTD17 (potassium channel tetramerization domain containing 17)
- KDM8 (lysine demethylase 8 (putative))
- KITLG (KIT ligand)
- KREMEN2 (kringle containing transmembrane protein 2)
- LARP6 (La ribonucleoprotein 6, translational regulator)
- LAX1 (lymphocyte transmembrane adaptor 1)
- LGALS4 (galectin 4)
- LIN7A (lin-7 cell polarity scaffold A)
- LINC03124 (long independently transcribed non-coding RNA 3124)
- LRP2 (LDL receptor related protein 2)
- LSM14B (LSM family member 14B)
- MC1R (melanocortin 1 receptor)
- MCTP1 (multiple C2 and transmembrane domain containing 1)
- MFGE8 (milk fat globule EGF and factor V/VIII domain containing)
- MGC12488
- MRM1 (mitochondrial rRNA methyltransferase 1)
- NALF2 (NALCN channel auxiliary factor 2)
- NCALD (neurocalcin delta)
- NCS1 (neuronal calcium sensor 1)
- NEUROD4 (neuronal differentiation 4)
- NOCT (nocturnin)
- OR2F1 (olfactory receptor family 2 subfamily F member 1)
- OVOL1 (ovo like transcriptional repressor 1)
- PCDHA5 (protocadherin alpha 5)
- PHLPP1 (PH domain and leucine rich repeat protein phosphatase 1)
- PIM1 (Pim-1 proto-oncogene, serine/threonine kinase)
- PLCG2 (phospholipase C gamma 2)
- PLD3 (phospholipase D family member 3)
- POLM (DNA polymerase mu)
- PPP2R3B (protein phosphatase 2 regulatory subunit B''beta)
- PROS1 (protein S)
- PRSS16 (serine protease 16)
- RAI2 (retinoic acid induced 2)
- RFNG (RFNG O-fucosylpeptide 3-beta-N-acetylglucosaminyltransferase)
- RRAGB (Ras related GTP binding B)
- SAYSD1 (SAYSVFN motif domain containing 1)
- SELL (selectin L)
- SIPA1 (signal-induced proliferation-associated 1)
- SKI (SKI proto-oncogene)
- SMR3A (submaxillary gland androgen regulated protein 3A)
- SPRYD7 (SPRY domain containing 7)
- STIM1 (stromal interaction molecule 1)
- STRA6 (signaling receptor and transporter of retinol STRA6)
- SULT1B1 (sulfotransferase family 1B member 1)
- TCHH (trichohyalin)
- TEAD3 (TEA domain transcription factor 3)
- TIMM50 (translocase of inner mitochondrial membrane 50)
- TMC5 (transmembrane channel like 5)
- TMEM212 (transmembrane protein 212)
- TRIM21 (tripartite motif containing 21)
- TRIM5 (tripartite motif containing 5)
- UBTD1 (ubiquitin domain containing 1)
- UCN (urocortin)
- USP6NL (USP6 N-terminal like)
- VEGFB (vascular endothelial growth factor B)
- XYLT2 (xylosyltransferase 2)
- ZDHHC14 (zDHHC palmitoyltransferase 14)
- ZFHX4 (zinc finger homeobox 4)
- ZNF141 (zinc finger protein 141)
- ZNF675 (zinc finger protein 675)
